# SA-423167

Organism: Homo sapiens
Source: Enrichr library LINCS L1000 Chem Pert Consensus Sigs
Set type: genes differentially expressed after treatment with a drug or compound
Resource: https://maayanlab.cloud/sigcom-lincs/#/Download

Up-regulated or higher (247):
ACSL1, ACTG2, ACTR2, ADAM10, ADCY1, ADGRA3, ADH1C, ADIPOR2, ADM, AKAP1, AKAP12, ALB, ALDH1A1, AMOTL2, AMPH, ANPEP, APCS, APOH, AQP9, ARL6IP1, ARPC3, ARPP19, ASGR2, ASH2L, ASRGL1,
ATF5, ATP13A3, ATP5ME, BEX1, BLVRB, C4BPA, C6, CA12, CA2, CA4, CAMK2N1, CARD10, CASP2, CCNA2, CD200, CDH2, CFI, CHMP4A, CHN2, CLDN1, CLEC1B, CLTC, CNIH1, CNPY3, CORO2B,
COX6B1, COX7A2, COX7B, COX8A, COXFA4, CPA2, CPB2, CRP, CTPS2, CTSH, CXADR, CYB5R2, CYP1A1, CYP1A2, CYTL1, DBN1, DCBLD2, DDX21, DEFB1, DHRS3, DHRS9, DKK1, DLC1, DNAJA3, DOK5,
DSG2, ECM1, EFNB3, EGF, EIF1AX, EIF2S3, EMX2, ENPP2, ERBIN, ESPL1, ESR1, EXOC5, F2RL1, FBN2, FCN1, FEN1, FEZ1, FGFR3, FKBP1B, FMO3, FOLR1, FOXD1, FPR1, FST, GALNT12,
GGH, GINS2, GNAI1, GPR37, HLA-DQB1, HMBS, HOXB6, HOXB7, HOXD1, HSD17B6, ICAM1, IDH2, IFITM2, IFITM3, IFRD2, IGF2BP3, IGFBP2, IL1RAP, IPO13, ISG15, ITIH2, KANK1, KAT6B, KCNJ2, KIAA0232,
KRT23, L1CAM, LAP3, LASP1, LAT2, LEF1, LYZ, MECOM, METRN, MINDY1, MME, MOXD1, MPO, MPP1, MRC2, MSH6, MT1E, MTMR4, MX2, MYH10, MYO1B, MYRF, NAT1, NDUFAB1, NDUFB5,
NDUFV2, NME1, NREP, NRIP1, NUDCD3, OPHN1, PARL, PCK1, PDCD6IP, PDGFC, PFKFB3, PHOX2B, PIPOX, PLK2, PLLP, PLOD2, PLS3, POLE2, POLR2G, POMP, PPP1R1A, PPP1R3C, PRDX2, PRRG1, PSMA2,
PSMA3, PSMA6, PSMB1, PSMB3, PSMB4, PSMC3, PSMC6, PSMD11, PSMD2, PTPN3, PTRH2, PUDP, PXDN, PXMP2, QDPR, RBP1, RCL1, RHOBTB3, RNF6, RPA3, RRS1, S100A8, S100B, SCD5, SDHB,
SECTM1, SELENBP1, SEMA3F, SERPINA1, SERPINA3, SERPINA5, SERPINA6, SHCBP1, SHROOM2, SIAH2, SLC1A1, SLC20A1, SLC27A2, SLC35F2, SLC7A1, SMC1A, SNX11, SNX6, SPC25, SRSF1, STK39, STMN4, STX3, SULT1A1, SYNGR3,
TAF15, TESC, TF, TFPI, TFPI2, TFR2, TFRC, TGFA, THBS1, TIMM8B, TMEM14B, TMSB15A, TOR1A, TSPAN5, TYMS, TYROBP, UQCRC1, WNT5A, WSB1, XK, ZC3H13, ZNF552

Down-regulated or lower (243):
ABCA5, ABCC4, ACE2, ACOT7, ADAM28, ADCY2, ADD3, AGR2, AHNAK, AKR1B1, AKR1B10, AKR1C3, AKT3, ANK2, APOD, ARMCX2, ASCL1, BCAP29, BDH2, BHLHE41, BIN2, BIRC3, BTG1, BTG2, CALCA,
CALML3, CALML5, CBLB, CCL5, CCN3, CD69, CD81, CD9, CDC25B, CH25H, CLDN3, CLIC4, CNN3, COG5, COL14A1, COL21A1, COL5A2, COMP, CPA3, CREB3L2, CTSK, CXCL13, CXCL14, CXCL5, CYP1B1,
CYP26B1, DEGS1, DEPTOR, DIO2, DIRAS3, DNAJC12, DNAJC2, DPT, DSG1, DSP, DSTN, DUOX2, DUSP5, E2F2, EEF1D, ELP1, EMP1, EPHA3, EPHA4, FABP4, FABP7, FCGR3B, FIS1, FKBP11, FMOD,
FRZB, FSTL1, G6PD, GAL, GALNT11, GAS1, GATAD1, GATAD2A, GBP2, GEM, GJA1, GPATCH8, GPM6B, GPR183, GSTA4, GUCY1A1, GZMA, HIBCH, HMG20B, HMGCS1, HOPX, ID1, ID3, ID4, IDI1,
IFT122, IGF1, IGFBP4, IGFBP6, ISLR, ITGAV, ITGB1BP1, ITGB7, ITM2A, ITPR1, JAG1, JCHAIN, JUN, JUNB, KDM5D, KIT, KLF2, KLF4, KRT1, KRT17, KRT7, KYAT3, LDHB, LGALS1, LMNA,
LMO3, LMO4, LTBP4, LTF, LXN, LY6D, LY75, MAF, MAGED1, MAP3K5, MAP7, MATN2, MEAF6, MFSD12, MMP12, MMP7, MREG, MRPS2, MSMO1, MTCH1, MTMR11, MXRA7, MYLIP, NBL1, NEBL,
NFATC3, NFIB, NOTCH2, NPC2, NTRK2, OGN, OLFM1, PAEP, PALLD, PARP8, PBX3, PBXIP1, PCSK1, PDE4DIP, PDGFRA, PDGFRL, PDSS2, PER1, PGGHG, PI3, PIK3CA, PILRB, PLA2G4C, PLAGL1, PLPP3,
PNKP, PODXL, PTGDS, PTN, PTP4A3, QPCT, RAB29, RAPGEF4, RASA4, RBM34, RBM47, RHOB, RIPK2, RNASE6, RNF167, RPH3AL, S100A6, S100A7, S100P, SCGB1D2, SCGB2A2, SCPEP1, SERPINB4, SERPINE2, SETBP1,
SFRP4, SH3BGRL, SH3YL1, SIDT1, SIK1, SIX2, SLAMF7, SLC39A6, SMYD3, SOBP, SORD, SOX9, SPARCL1, SPINT2, SPON1, SQLE, SQSTM1, SRD5A1, STON1, STX1A, TAOK3, TAPBP, TAX1BP3, TBX3, TCEAL9,
TCF4, TCF7L2, TES, THBD, TMEM45A, TPD52, TPSAB1, TPSB2, TRIP6, TSC2, TSPAN12, TTC3, VAMP1, VIM, YBX3, YTHDF1, ZDHHC6, ZFP36L2
